Organism: Homo sapiens
Source: Enrichr library L1000 Kinase and GPCR Perturbations
Set type: genes differentially expressed after knockdown, knockout, mutation or overexpression of the named gene
Resource: https://clue.io/

Up-regulated or higher (300):
ACOT11, ADAMTS12, ADM, AGL, AGRP, AIRE, AKAP11, AKIRIN2-AS1, ANGPT4, APBB1, APEX2, APOL5, ASMT, ASMTL-AS1, ATPAF2, ATRX, AVPR1A, AVPR2, B3GALT2, BTN2A2, C2CD2L, C5AR2, CABP2, CAPN10, CASS4,
CBLB, CCDC82, CCIN, CCR8, CDKN2A-AS1, CDX4, CEBPB, CEP164, CEP250, CFAP410, CHAT, CHRNA10, CLCN6, CLDN11, CNKSR2, CNTN5, COQ8B, CREB3, CREBZF, CRHR1, CRYBB2, CRYBG2, CSF3, CSN1S1, CSN2,
CTDSPL, CYTH2, DAGLA, DDX47, DGCR6L, DGKE, DGKQ, DHX34, DIPK2B, DNAJB12, DRD4, DTX3, EHMT2, EIF3M, EIF4G1, ELOVL5, EML2, EML3, EP300, ERGIC3, ETV3, EWSR1, EXOC7, FAM204A, FAM76A,
FEZF2, FFAR3, FGF16, FGF20, FGF21, FN3K, FOXD3, FOXE3, FOXN1, FRMD1, FRMD8, FSCN2, GABRG3, GBX1, GCK, GDF15, GHSR, GJC2, GLOD4, GNAT1, GOLGA6A, GOLGA8G, GP9, GPLD1, GPR45,
GPS2, GREB1L, GRIN1, GUCA1B, HEMK1, HESX1, HLA-DRB6, HOXA6, HPS1, HS6ST1, HTR1A, HUS1, HUWE1, HYDIN, IDUA, IGH, IL23A, IL9R, IQSEC2, IRF2BP1, ITFG2, ITPR2, JAK3, JRK, KCNAB3,
KCND1, KCNH1, KCNJ5, KIDINS220, KIF17, KISS1, KLK13, KRT19P2, KRT3, KSR1, LHX3, LIG3, LILRA5, LOC100130331, LOC100130741, LOC100288594, LOXL1, LYRM2, MAGEC3, MANBA, MAP3K3, MAPK4, MAU2, MC3R, MCFD2,
MCM3AP, MED12, METTL16, MGAT3, MID2, MIER2, MINDY2, MINK1, MIR600HG, MLLT10, MLLT3, MLN, MMP17, MUC8, MYBBP1A, MYCNOS, MYL7, MYO9B, N4BP2L2-IT2, NCLN, NDOR1, NDUFB7, NEU2, NEUROG1, NEUROG3,
NFRKB, NOP14-AS1, NPAS1, NPHS1, NPTX2, NPY2R, NRL, NUP214, NYX, OCLM, OPRD1, OR10H2, OR2S2, OR7A17, OTUD7B, P2RX2, PAK1, PAPPA2, PARP3, PDX1, PEX16, PGK2, PHF3, PIN1P1, PITX2,
PLXND1, POTEKP, POU3F3, POU6F1, PPARD, PPP4R4, PRDM10, PRDM11, PRDM8, PRKCE, PRKCG, PRUNE1, PRY, PTCH2, RAB40AL, RAB7A, RASGRF1, RASGRP2, RBBP9, RBP3, RENBP, RFX1, RGCC, RND3, RNF24,
ROCK1, RPL10L, RPL37, RS1, RSU1, RXFP3, SAMD4B, SCARB1, SCNN1D, SDHD, SETDB1, SGCD, SGSM3, SH2D3A, SHANK2, SHH, SIN3B, SIRT5, SLC22A17, SLC2A4, SLC38A7, SLC4A5, SLC66A3, SLC7A5, SMG6,
SNAPC4, SNX2, SOX14, SPAG11A, SPIDR, SPIN2A, SQSTM1, SRC, STAP2, STK38, SYT12, TAAR3P, TAF6L, TBR1, TCEAL4, THAP3, TIMP1, TLN2, TLX1, TLX2, TMEM143, TMEM41B, TPT1P8, TRHR, TRIM15,
TRIM26, TRPV5, TSC1, TTC22, TULP1, TXNDC9, UBQLN2, UBXN1, VAC14, VPS35L, VPS53, VWA8, WHR1, WNT8B, WRAP53, XIAP, XYLB, YWHAH-AS1, ZBTB7A, ZER1, ZFR2, ZNF174, ZNF205-AS1, ZNF3, ZSCAN2

Down-regulated or lower (300):
AARS1, ABCB9, ABHD10, ABRAXAS2, ACADS, ACRV1, ADAM2, ADARB2, ADCK2, ADGB, ADGRL1, ADRA1A, ADRA1D, AGK, AKAP6, ALMS1, AMN, ANAPC13, ANXA2, ARF6, ARK2N, ARL4D, ART3, ASAP1-IT1, ASF1B,
ASIC4, ATG10, ATP6V0A2, ATRN, B3GALT5, B3GNT4, BAZ1B, BICRAL, BIRC5, BMP8B, BMS1, BNIP3, BUB1, C2CD2, C2orf42, CCNT2, CDC25A, CDC25C, CDC45, CDC7, CDH15, CDH7, CDH8, CDK1, CDK7,
CDKL3, CDKL5, CDYL, CEBPA, CENPF, CENPM, CENPQ, CEP97, CHAF1B, CHRM2, CHTOP, CNOT1, COPS8, CPEB3, CPNE6, CRYGC, CTPS1, CWF19L1, CYP2U1, DDX18, DGUOK, DHX58, DIAPH2-AS1, DKFZP434C153, DOCK5,
DONSON, DTL, DUSP21, EBP, EEF1A1, EEF1G, ENTPD7, ERCC8, EXO1, EXOSC7, FANCC, FASTK, FBXO24, FBXO28, FH, FOSL1, FOXP3, FRG1, GCNT4, GJA9, GMEB1, GNAO1, GNAS, GP6, GPATCH1,
GPR31, GRIP1, GTF2A2, GUCY1A2, H1-6, HAUS5, HEMK2, HGFAC, HOXD10, HSPA1L, HTR3B, HTR7P1, ICMT, IGFALS, IL21, IL3, INPP1, ITGB3BP, JPH2, KAT5, KCNA2, KCNJ13, KHDRBS1, KIAA0586, KIF18B,
KIF2C, KIR2DL1, KIR3DS1, KLHL20, KLRC3, KRT35, KRT81, LBR, LMO1, LOC100294145, LOC100507164, LOC644450, LRAT, LRRC75B, LTBP4, LUC7L2, MAGEC2, MAP2K6, MAP6D1, MAPK11, MED18, METTL5, MFAP3, MIEF1, MLYCD,
MON2, MORC3, MPHOSPH10, MRPL42, MTERF1, MTO1, MYC, MYCBP, NAA11, NAAA, NAALADL1, NEIL3, NEMP1, NFATC1, NFYA, NPPA, NPRL2, NPTXR, NT5M, NUP205, NVL, OR1A1, OSBPL10, OTUB2, OXCT2,
PAGR1, PAPOLA, PAX4, PAXBP1, PCDHA2, PDCD11, PDGFB, PGGT1B, PGM1, PIK3C2B, PIWIL2, PKD2L2, PKMYT1, PLEKHH3, PLPPR2, POFUT2, POLA2, POLQ, POLR2D, POT1, PPP1R8, PPP4C, PRKAG1, PSMC3IP, PSMD14,
PTGDR, PUS7L, PXN, QTRT2, RAB3GAP1, RAD51, RASA3, RCC1L, RCL1, RECQL4, RER1, RIBC2, RIF1, RNASEH2A, RNF14, RNF32, RPA1, RPL12, RPL13A, RPL21, RPL24, RPL30, RPL39, RPL41, RPLP0,
RPS10, RPS15A, RPS18, RPS20, RPS23, RPS24, RPS3, RPS4X, SAGE1, SCAND2P, SEC61B, SENP5, SENP6, SFT2D2, SLC1A6, SLC28A1, SLC28A2, SNIP1, SNTG2, SPDL1, SRBD1, SRSF7, SSBP1, ST3GAL4, ST3GAL6,
STAMBP, STX17, SUCLG2, SUN2, SUV39H1, SYNCRIP, TAF5, TBL2, TBX10, TCERG1, TCOF1, TDP1, TECTA, TEX13A, TEX261, TFPI2, TIAL1, TIAM1, TIMM9, TMEM109, TMEM121, TMEM248, TMF1, TRAIP, TRAPPC3,
TRIM36, TRIP11, TRMU, TTK, TTTY2, TUBB, TYMS, UBE2D2, UBE2H, UBE2K, USP33, VDAC3, VIPR2, WDR83OS, ZBTB14, ZC2HC1C, ZFP37, ZFX, ZKSCAN3, ZNF234, ZNF473, ZNF484, ZP2, ZSCAN12, ZWINT

Gene set: STK3 knockdown 96h HCC515
